# Verification Pathophysiology Lipoid Adrenal GSE123300 2

Organism: Mus musculus
Source: Enrichr library RNAseq Automatic GEO Signatures Mouse
Set type: genes differentially expressed between conditions of a GEO RNA-seq study

Up-regulated or higher (250):
Creg2, Dock2, Galnt9, Arhgef2, Psap, C9orf72, Fermt3, Dkk3, Prrx1, Fnip2, Hpgds, Hacd4, Fam107b, Tnfaip8, Ctsz, Anpep, Cd83, Ptpre, Syk, AI607873, Gpr137b, Hk3, Ntf3, Arhgap30, Slc49a3,
Cd9, Ggta1, Sema3d, Cd68, Ctsk, Cxcr1, Cyba, Pstpip1, Ccdc125, Blnk, Plekho1, Dse, Nr1h3, Gcnt1, Tlr13, Smpdl3a, Gpm6b, Ahnak2, Spp1, Galnt6, Dtnbp1, Matn2, Fes, Cyth4, Vsir,
Qpct, Phlda3, Lrrc27, Il15ra, Lpar6, Psg18, Hvcn1, Blvrb, Tm6sf1, Irag2, Blvra, Hexb, Prss23, Dhrs9, S100a1, Acer3, Ptpn6, Ptprc, Osbpl8, Rassf2, Il7r, Pcsk6, C6, Galnt12, Rcbtb2,
Abi3bp, Galc, Nfkbiz, Cd84, Tubb2b, Cybb, Gk, Irak3, Gusb, Lrp12, Atf3, Ncf2, Il1rn, Cd300lb, Cd22, Tyrobp, Fcgr3, Acsl5, Il6, Cd300c2, Pmepa1, Runx1, Gas2l3, Cd302, H2-D1,
Gpsm3, Sfrp1, Gyg1, Vim, GM14548, Dipk1a, Clmp, Apobec1, Cxcl12, Plek, Thbs2, Ctsl, Naaa, Vav1, Egln3, Pira2, Peds1, Mreg, Lag3, Snx10, Cotl1, Anxa1, Ckb, Csf2rb, Emp1,
Apobr, Ctss, Creg1, Arhgap9, Mamdc2, Siglecf, Fgf7, Col15a1, Tmcc3, Alcam, Lhfpl2, Tnfrsf1b, Mpc2, Ddhd1, Ctsd, Awat1, Pde4b, Mfsd12, Rab7b, Acvrl1, Flvcr1, Dnase1l1, Evi2b, Mfge8, Acp5,
Adcyap1, Svep1, Def6, Trem2, Naip6, Sack1f, Stac2, Rab8b, Lat2, Gga2, Lilrb4a, Cd37, Tnfaip2, Sfrp5, Sh3kbp1, Abcc9, Arhgdib, Chst12, Tnfsf8, Abcg1, Tnfrsf21, Nckap1l, Mpeg1, Tmem106a, Cdk14,
Cyp2j9, Rftn1, Angpt2, Csf2rb2, Stom, Tnfrsf26, Cd53, Anxa3, Arhgap25, Zfp36l2, F3, Htr2b, Ptk2b, Cd200r4, Pea15a, Arl11, Sema4d, 4930523C07Rik, Fbxo32, Celf2, Aph1c, Ap3s1, Anxa4, Kcna2, Laptm5,
Arhgap45, Ssc5d, C1qb, Col14a1, Mcoln3, Mylip, Pde3a, Spi1, Rhov, Mctp1, Slamf7, Rassf4, Pirb, Adap1, Tmem140, Kcnt2, Myo5a, Gngt2, Cd300a, Folh1, Scn7a, St3gal6, Otulinl, Casp1, Itga4,
C3ar1, Gpr157, Loxl1, Itgax, GM9747, Gucy1a1, Scn1b, Slc11a1, Niban2, Ncf4, Fabp5, Col6a3, Npc2, Glipr1, Bin2, Slc9a4, Capg, Tmed5, Slc26a10, Snx30, Plbd1, Fth1, Mertk, Milr1, Clec7a

Down-regulated or lower (250):
Asap2, Vps37b, Nt5dc3, Msrb3, Golm2, Shh, Klhdc8a, Txnrd2, Entpd3, Plekhb2, Slc4a3, Cul4a, Ccdc8, Mc2r, Cert1, Gucy1b2, Dip2c, Fosl2, Dlgap1, Nxn, Hoxb6, Gm8113, Boc, Mtrex, Smarcal1,
Tesc, Hmbs, Ca2, Dock1, Agtr1a, Adora1, Ric3, Fbxw11, Prpf4, Fndc10, Cacna1c, Psd3, Umps, Slc30a2, Mast4, Rims4, Txndc2, Tk2, Nr5a1, Kat2a, Cyth3, Myo1d, Hsd3b1, Aldh3b1, Trank1,
Gata6, Rfwd3, Meis2, Abhd4, Pcsk5, Rnf216, Oxr1, 2410002F23Rik, Sgpp1, Kifc3, Polk, Iscu, Igdcc4, Lpp, Mrps11, Adh1, Gpc4, Dpy19l3, Mapt, Asic1, Tbc1d9b, Stk39, BC029722, Ccnd1, Timcc,
Adck5, Igf1r, Hmgb3, Smarcd1, Cacna2d1, Tnfrsf19, Star, Ern1, Tmem98, Nr4a3, Atp10a, Smad9, Pdgfd, Pbx3, Hoxb8, Kcnd2, Paqr8, Timp3, Nfat5, Fat1, Napepld, Sptlc2, Acan, Sinhcaf, Sorbs2,
Tacr2, Kazn, Creb3l2, Prpf19, Rora, Nat8f4, Npr1, Sdsl, Sipa1l2, Rims2, Lynx1, Pygm, Nt5c3b, Slc27a3, Rerg, Syt12, Pde8b, Itga9, Rnf181, Yap1, Samd5, Itm2c, Klhl29, Oca2, Pitrm1,
Kcnk3, Rabep1, Hes6, Wnt4, Kcnn2, Osbp, B4galnt3, Etv1, Pla2g2f, Rasgrf1, Dab2, Pde2a, Cyb5b, Rtn4rl1, Polr1a, Usp6nl, Hycc1, Tbx3, Robo1, Ppp2r2a, Frzb, Gm17906, Slc44a3, Tcf24, Bmp7,
Frmd5, Tiam2, Tmem200a, Prdm11, Ppp1r9a, Pacsin3, Chuk, G6pc3, Pgs1, E130308A19Rik, Hoxb7, Ptpn3, Nvl, Soat1, Vsnl1, Odad1, Spred1, Filip1, Gramd1b, Hacd3, Tfdp2, Mpdz, Dlg2, Ccnd3, Pkdcc,
Steap2, Abhd2, Pcolce, C77370, Tysnd1, Cyp11b1, Rad50, Hoxb5, Uck2, Polr2b, Hoxb9, Gm13195, Wasf3, GM28046, Kif5b, Fdxr, Klhl14, Cacnb2, Rap1gap, Cdc42ep4, Cyp21a2-ps, Tgfbr3, Edem3, Peg10, Slc7a1,
Cdkl5, Akr1d1, St3gal5, Tbcel, Chst2, Cacna1h, Slc25a37, Ppm1e, Stx17, Stoml2, Osr2, Map2k3, Ninl, Tulp3, Atg13, Ajuba, Tle2, Haus4, Arhgef5, Cyp21a1, Cyfip2, Bcan, Slc41a1, Plcb1, Ints3,
Pptc7, Tmem63a, Pak6, Nckap5, Lonp1, Brd3, Mcu, Cse1l, Lgr4, Scube3, Eogt, Plxnb1, Ica1l, 6430548M08Rik, Fgfr2, Zfp346, Ppp1r14c, Trim25, Mcm2, Uxs1, Acsl4, Nrbp2, Cttnbp2, Mapk13, Rapgef4

Study: GSE123300
